Organism: Homo sapiens
Source: Harmonizome dataset CMAP Signatures of Differentially Expressed Genes for Small Molecules
Set type: small molecule perturbation
Association: gene-small molecule associations by differential expression of gene following small molecule perturbation
Measurement: gene expression by microarray

Increased expression (99):
- ADORA1 (adenosine A1 receptor)
- ALDH1A3 (aldehyde dehydrogenase 1 family member A3)
- AOX1 (aldehyde oxidase 1)
- ARTN (artemin)
- ATP6V0A4 (ATPase H+ transporting V0 subunit a4)
- BDKRB2 (bradykinin receptor B2)
- BTG2 (BTG anti-proliferation factor 2)
- CASP9 (caspase 9)
- CD22 (CD22 molecule)
- CDC42 (cell division cycle 42)
- CDH5 (cadherin 5)
- CFAP410 (cilia and flagella associated protein 410)
- CLMN (calmin)
- CNP (2',3'-cyclic nucleotide 3' phosphodiesterase)
- COPZ2 (coat protein complex I subunit zeta 2)
- CRISPLD2 (cysteine rich secretory protein LCCL domain containing 2)
- CRY2 (cryptochrome circadian regulator 2)
- CSTA (cystatin A)
- CYP26A1 (cytochrome P450 family 26 subfamily A member 1)
- CYP26B1 (cytochrome P450 family 26 subfamily B member 1)
- DHRS3 (dehydrogenase/reductase 3)
- DLK2 (delta like non-canonical Notch ligand 2)
- DLX2 (distal-less homeobox 2)
- DRD1 (dopamine receptor D1)
- ELF3 (E74 like ETS transcription factor 3)
- EMP1 (epithelial membrane protein 1)
- EPAS1 (endothelial PAS domain protein 1)
- EPB41L1 (erythrocyte membrane protein band 4.1 like 1)
- EPHA3 (EPH receptor A3)
- FAM174B (family with sequence similarity 174 member B)
- FAM30A (family with sequence similarity 30 member A)
- FIRRM (FIGNL1 interacting regulator of recombination and mitosis)
- FRK (fyn related Src family tyrosine kinase)
- GDPD5 (glycerophosphodiester phosphodiesterase domain containing 5)
- GM2A (ganglioside GM2 activator)
- GUCY2D (guanylate cyclase 2D, retinal)
- HCAR3 (hydroxycarboxylic acid receptor 3)
- HHEX (hematopoietically expressed homeobox)
- HOXA1 (homeobox A1)
- HOXA4 (homeobox A4)
- HOXA5 (homeobox A5)
- HOXB2 (homeobox B2)
- HOXC13 (homeobox C13)
- IGFBP3 (insulin like growth factor binding protein 3)
- IRF1 (interferon regulatory factor 1)
- ITPR1 (inositol 1,4,5-trisphosphate receptor type 1)
- KAZN (kazrin, periplakin interacting protein)
- KLK13 (kallikrein related peptidase 13)
- KLK6 (kallikrein related peptidase 6)
- LAMA3 (laminin subunit alpha 3)
- LIMCH1 (LIM and calponin homology domains 1)
- LMF2 (lipase maturation factor 2)
- LXN (latexin)
- MAB21L4 (mab-21 like 4)
- MGAT2 (alpha-1,6-mannosyl-glycoprotein 2-beta-N-acetylglucosaminyltransferase)
- MICAL2 (microtubule associated monooxygenase, calponin and LIM domain containing 2)
- NPM3 (nucleophosmin/nucleoplasmin 3)
- OPN3 (opsin 3)
- PADI3 (peptidyl arginine deiminase 3)
- PDE4DIP (phosphodiesterase 4D interacting protein)
- PEX3 (peroxisomal biogenesis factor 3)
- PFKFB3 (6-phosphofructo-2-kinase/fructose-2,6-biphosphatase 3)
- PLA2G10 (phospholipase A2 group X)
- PLA2G1B (phospholipase A2 group IB)
- PRR5 (proline rich 5)
- PTGES (prostaglandin E synthase)
- PTGS1 (prostaglandin-endoperoxide synthase 1)
- RAP1GAP (RAP1 GTPase activating protein)
- RGS16 (regulator of G protein signaling 16)
- RGS2 (regulator of G protein signaling 2)
- RNF6 (ring finger protein 6)
- S100A7 (S100 calcium binding protein A7)
- SAMD9 (sterile alpha motif domain containing 9)
- SCNN1A (sodium channel epithelial 1 subunit alpha)
- SELL (selectin L)
- SEMA3B (semaphorin 3B)
- SGPP1 (sphingosine-1-phosphate phosphatase 1)
- SKAP2 (src kinase associated phosphoprotein 2)
- SLC22A4 (solute carrier family 22 member 4)
- SLC22A5 (solute carrier family 22 member 5)
- SLC35C1 (solute carrier family 35 member C1)
- SMAD3 (SMAD family member 3)
- SNED1 (sushi, nidogen and EGF like domains 1)
- SOX9 (SRY-box transcription factor 9)
- SSPN (sarcospan)
- ST3GAL4 (ST3 beta-galactoside alpha-2,3-sialyltransferase 4)
- TAP1 (transporter 1, ATP binding cassette subfamily B member)
- TBX3 (T-box transcription factor 3)
- TGFBI (transforming growth factor beta induced)
- TMPRSS2 (transmembrane serine protease 2)
- TMPRSS4 (transmembrane serine protease 4)
- TNFAIP2 (TNF alpha induced protein 2)
- TP53I11 (tumor protein p53 inducible protein 11)
- TRIM31 (tripartite motif containing 31)
- TSC22D3 (TSC22 domain family member 3)
- TUBA3C (tubulin alpha 3c)
- XYLT1 (xylosyltransferase 1)
- YY2 (YY2 transcription factor)
- ZNF710 (zinc finger protein 710)

Decreased expression (96):
CD82 ZNF350 STBD1 NDE1 ZHX3 CXADR BAHCC1 EVPL ISG15 S100A4 EGR3 ZNF254 FKBP5 TRAF5 ATP8B2 GUSBP3 JHY ZC3H3 CLDN15 TNS2 CBX8 LZTR1 RBM38 NPY1R H2AC17
LY6D TMC7 XYLT2 DAPP1 C3orf52 PKIA SMPD2 AXIN1 SP1 NAB2 PTPRE PAQR4 DENND1A SLC25A23 ZNF510 GTF2A1 ITGA2 VASP FLT4 STARD5 GALK1 SLC6A14 ZNF557 CFD KREMEN2
LYPLA2P1 TRAIP ADCY6 DFFB ABCA12 ZNF205 CLIC3 CHKB LRFN4 SUZ12P1 PGBD5 WFS1 OXTR EPB41L5 UBTF IGSF3 RHOB LIN7B UAP1L1 SGCG IL4R TRDMT1 ZNF134 PLEKHA2 TMPRSS3
ENO2 EMSY KLC2 MAP3K6 CHMP6 MTNAP1 BMP4 ZNF480 PRSS16 ZNF750 PTK6 PLCXD1 MVP RABGGTA MMP15 INF2 CLDN9 PRODH SLC68A1 BCL9 SCUBE2

Set: tretinoin-5208
